MYC ACTIVATION MOUSE GSE4356 CREEDSID GENE 752
Mus musculus, Enrichr library TF Perturbations Followed by Expression

Study: GSE4356
Set type: genes differentially expressed after knockdown, knockout, mutation or overexpression of the named gene
Resource: http://www.ncbi.nlm.nih.gov/geo/

Up-regulated or higher (385):
Slc6a8, Mcm10, Pes1, Psmg2, Slc37a4, Snrpe, Clec4d, Mcoln2, Tkt, Nrtn, Imp3, Comtd1, Elovl6, Pon1, Gadd45b, F3, Tuba1b, Nudt19, Tmem97, Rtn1, Klk1, Kif2a, Sez6, NR1I4, Mllt3,
Ccnd1, Ppan, E2f1, Hnrnpd, Slc16a1, Timcc, Phtf2, Phldb1, Rnaseh2c, Ppp1cb, Il1rn, Birc5, Nt5dc2, Mat2a, Reg3a, Hmgb1, Tysnd1, Tfb2m, Tamm41, Hnrnpr, Slc39a8, Sdc4, Usp1, Ak2, Slc35e4,
Cycs, Dhx9, Cxcl1, Taf1d, Lancl1, Msh2, Stmn1, Serpinb2, Fen1, Trim59, C3, Bcap29, Strn3, Gnpnat1, Rbm3, Xdh, Tyms, Cxcl13, Hmgb3, Ptrh2, Dtl, Rb1, Pdk1, Thbs1, Fasn,
Colgalt1, Myc, Hck, Evl, Amy1, Gusb, Rfc2, Sinhcaf, Ilkap, SAA3P, Lgals3, Supv3l1, Ifi211, Tmem123, Fam120a, Cdca7l, Ssbp4, Lsm7, Trnt1, Styx, Rfng, Slc29a2, Adipoq, Pole2, Nsun2,
Rnase1, Gng10, Reg3g, Hspa14, Prss2, Pitpnm1, Cyrib, Smc2, Ssb, Mrps15, Bag1, Thop1, Ddx51, Bzw2, Ptcd3, Pspc1, Nhp2, Hdc, Ptp4a1, Nutf2, Fcf1, Ppp2ca, Ipo5, Ptger4, Surf6,
Nrsn1, PRSS3P1, Dnajc2, Rnaseh2a, Mcm5, Uhrf1, Carm1, Ccl7, Grk6, Matn2, Uxs1, Rabepk, Snrpd2, Mcm3, Cebpb, Sod2, Fancm, Ndufab1, Casp4, Cela2a, Gmnn, Plk4, Ccl2, B4galnt1, Hars1,
Psat1, Hspa9, Cdc6, Tuba1c, Ezh2, Ptgis, Dna2, Slc6a15, Timm23, Rbbp7, Haus6, Polr3k, Gmip, Rad50, Cd5l, Chek1, Nop16, Adig, Polr2e, Tomm70a, Arhgdig, Uchl5, Erh, Hsd3b7, Vmp1,
Tipin, Reep6, Mecr, Agap3, S100a8, Ptdss1, Lilrb4a, Fxyd3, Rab33a, Cstf2, Ccdc80, Mad2l1, Enkd1, Cdca8, Nptn, Ptges3, Plac8, Cdca7, Pdpn, Dek, Abcg2, Rasa3, Ctps1, Cdo1, Tacc3,
Cd14, Uck2, Cct8, Ebna1bp2, Nop58, Plin4, Ier3, Sf3b5, Tom1l1, Ctrb1, Cxcl5, Pmm1, Hspa5, Cinp, Cdc7, Rbbp4, Cd53, Cetn3, Eif2s1, Ifi30, Adpgk, Mcm2, Hp, Farsb, U2af1,
Sppl2b, Lsm3, Mrps26, Pak1ip1, Chpt1, Timm9, Wdr55, Bcat2, Lpl, Set, Brca1, Rrp12, St6galnac4, Ntmt1, Ttc14, Cxcl2, Pgk1, Nip7, Bub1, Pno1, Socs3, Tfdp1, Piga, Cdk1, Smoc1,
Gbp2, Topbp1, Tcf19, Phf5a, Snrpa1, Cd72, Snu13, Orc6, Hes6, Prim1, Tcerg1, Ech1, Fmr1, Nup85, Ankrd28, Tspan4, Josd1, Alg5, Cse1l, Ranbp1, Gcat, Rbmxl1, Snrpg, Mcm4, Wdhd1,
Lrrfip1, Eif4ebp1, Parp1, Idi1, S100a9, Eif1, Isyna1, Taf10, Phb2, Il1b, Lgmn, Brca2, Tcof1, Dock5, Ppm1g, Pnp, Tsku, Nup54, Mrpl34, Anp32b, Ivns1abp, Rfc5, Cuzd1, Polr1b, Rpa2, Mrpl16,
Top2b, Ifrd2, Acsl5, Napsa, Bola2, Eif2b1, Snrpd1, Ak4, Dbi, Apbb1ip, Smc4, Mgst1, Dnaaf10, Las1l, Wwc1, Eif1ax, Vars1, Ppp5c, Sf3b6, Adsl, Surf2, Cdca5, Ibtk, Csf1, Pola1,
Cidec, Cfd, Pnpt1, H2az1, Pdcd2, Snrpd3, Clps, Nasp, Nucleolin, Ddhd2, Gart, Lrg1, Siva1, Nap1l1, Nefh, Ptma, Top2a, Hnrnpa2b1, Jag2, Cks1b, Rrs1, Odc1, Mrpl12, Setd6, Cd52,
S100a6, Ctse, Ch25h, Pms2, Clpp, Jpt1, Mxi1, Pfdn2, Ran, Usp2, Serpine1, Nop56, Tff2, Slc35b2, Rrp1b, Marco, Npm1, Utp4, Dmbt1, Pparg, Mcm7, Eftud2, Pcna, Npm3, Cdt1,
Cebpd, Slc7a5, Ube2t, Strap, Lgals1, Ube2e1, Arg1, Pnliprp1, Sycn

Down-regulated or lower (156):
Abcd3 Abcd4 Acta2 Acy1 Adora1 Adprm Agl Anxa5 Aox1 Apbb1 Arfgap3 Arhgef5 Arl3 Arsa Atp6v0b Blcap Bmal1 Btg2 Btrc Cacnb3 Cadps Cdkn2b Chic1 Cib2 Cnpy2
Cog6 Copz2 Cox6a2 Cxcl9 Cyfip2 Dcx Ddc Defb1 Dennd4c Dio1 Dmpk Dnajb2 Dnase1l2 Ece1 Eno2 Ergic3 Ero1b Fam151a Fhdc1 Fkbp1b Flcn Foxa2 Frmd5 Frzb G6pc2
Gaa Gabarap Gad1 Gbf1 Gch1 Gfra3 Glmp Gng12 Gnpda1 Golga4 Gpd2 Grin2c Gtpbp2 H1f2 H3c2 Hdac6 Hsd17b11 Hspa1a Hspa1b Hspa4l Htatip2 Dap Ift20 Igfals Il1r1
Inpp5j Insrr Ip6k1 Itm2c Kazald1 Ldlr Maged1 Maged2 Mbd6 Mdm2 Meg3 Mroh1 Mthfr Mx1 Myh14 Naga Ndrg1 Neurod1 Nit1 Nnat Nqo1 Nr4a1 P2rx4 Papss2 Parp6
Parp8 Pax6 Pcsk1 Pdgfa Pdx1 Pdzk1ip1 Phldb2 Pigr Postn Ppm1b Ppp1r1a Prepl Prom1 Prrg2 Ptprf Ptprn Pttg1ip Rab24 Rasd1 Rcan3 Rnf34 Rps6ka2 Saraf Scg5 Sepsecs
Siah2 Slc12a7 Slc22a23 Slc2a2 Smap2 Snhg11 Spsb2 Stx5a Stxbp1 Sytl4 Tbc1d24 Tbce Tbrg1 Tcta Tent5c Th Tmem119 Tmem229b Tmprss2 Trappc1 Tspan7 Tspyl4 Ttr Uba5 Ufc1
Vps37b Wdr6 Wnt4 Wsb2 Zc3h3 Zfr2
